Gene set: A549 PHA-680632 10UM 24H
Species: Homo sapiens
Database: Enrichr library Sciplex Drug Perturbation Signatures 2025
Set type: genes differentially expressed after treatment with a drug or compound
Resource: https://jaspar.elixir.no/

Up-regulated or higher (500):
NFAT5, ZC3H14, SYNPO, LRRK2, TAPBP, TFPI, AHNAK2, NCOA3, FOXA1, LHFPL2, SERP1, POTEF, METTL8, AFTPH, ZFHX3, TNFRSF10D, GPR135, PDE4D, SETD2, PCYT1A, GOLGA1, SLC52A2, R3HDM2, DHX8, EDN1,
PIK3CB, EPDR1, TGOLN2, CTNNB1, STAT3, MYL6, ELF3, CYRIB, ZNF281, TMEM144, TASOR2, IKBIP, NADSYN1, DYNC1H1, GNB5, EPHX1, MAML3, MAGED1, CST3, CSTPP1, SLC9A7, FKBP1A, POLH, LYN, GGA3,
ROCK2, RUSC2, AKAP12, SLC7A11, HEATR5A, USP9X, NFYC, CCDC6, SLC35B4, RPS21, DHCR7, LPP, RXYLT1, PRPF40A, STYXL1, CDPF1, LACTB2, RHBDF2, RPS2, TIGAR, GPATCH2L, ILK, EPB41L4A, ZBTB20, UBB,
MAGT1, RPS18, TAOK3, CORO1B, ABL1, ARID4B, CAP1, MYOF, PBX1, MLF2, CD81, ZKSCAN1, RAB10, ABTB2, GSK3B, CLIP1, TMED3, ABTB3, NDUFS1, CHLSN, SLC38A10, PLD3, SOCS6, RUNDC1, GIPC1,
KRABD4, GLIS3, SYT1, IRAK2, GRIN2B, GLYR1, SRGAP2, RPS24, IL18, EMC7, TPRG1, MYO1E, GOSR1, RGS17, PLCD3, ZBTB38, MAX, LMNA, PROC, SYTL2, INF2, MBNL2, CAPN2, CDC42BPA, WWP1,
DSTYK, COPB1, FAM91A1, NF1, FBXL18, TALDO1, OCIAD1, MAP7, UBE2R2, SERINC5, BAZ1A, BSG, DST, SIPA1L3, DCBLD2, SEC23IP, TBC1D23, TLN2, TMEM223, VAPA, RNASEK, TAOK1, SESN2, DLGAP4, CXCL5,
RIN2, UBE2H, TMEM41B, AK2, PPM1D, S100A11, FER, ZDHHC9, XIAP, PDE1C, DOCK5, LRP10, NRCAM, TMCO1, GULP1, PIK3C2A, TTC19, LRMDA, TSKU, RERE, TAGLN2, ABCC4, LY6E, BCL2L1, ZC3H3,
PUF60, GCNT2, AKAP13, RPS14, ALDH3A2, HYKK, RILPL1, POLR2L, PYGB, MTX2, PLEC, ZNF235, ASPH, SRFBP1, GHDC, TYW1B, LASP1, YWHAE, ARHGAP21, EYA3, GON4L, MYO5A, AGR2, MSI2, ACER2,
LDHB, UBL4A, CMBL, TPM2, RASSF3, ATP6AP2, MKLN1, TMED10, S100A10, YBX3, FAT1, SYNE1, COPA, IGFBP6, KIF2A, ASH1L, ATP2B1, TKT, RBFOX2, SMAD3, PPP6R2, UTRN, LITAF, CAMK1D, FBXO22,
UNC45A, ATP6V1E2, CHORDC1, ANXA1, ZMYM4, NCEH1, EPS15L1, TMEM87B, SLC16A4, CAPN1, ABCB9, ARSD, SLC17A5, SGCD, NTN4, BIN1, TFCP2, KRT7, ITM2B, MDM2, TAMM41, COPE, ANKS1B, BAZ2B, MBNL1,
IRF2BP2, BTBD2, FAM120C, GNAI1, CEP120, COL4A6, PPP2R5C, EFNA5, EXOC4, ATP5F1B, TMTC2, TOB1, TBC1D5, TNFSF15, TDG, KYAT1, ATP6V0A1, COL5A2, ACTN4, MEGF9, CA12, VPS72, TGIF1, FER1L6, SEMA3A,
PALLD, RALGAPB, SH3PXD2A, COX4I1, LIMK2, SETD5, ENTPD7, DNASE1, AP2M1, TOM1L2, KRT8, AKT3, AP2A2, RTN4, TM4SF4, DCAF12, ALDH1A1, GSDME, SLC33A2, GALNT1, ANKRD13A, LSG1, MYADM, MAP2K5, GOLGB1,
TGFB2, PML, YWHAB, ATRX, POLR2A, HSD17B4, JOSD2, OAZ1, AKR1C1, GAPDH, CLIP2, SQLE, UGDH, PHLDA1, VDAC2, FGD6, ACOT13, CAVIN1, MCU, ASCC3, EREG, NRG1, ARHGAP18, AP1S3, ZCCHC7,
ACOT9, STK38, FAM174B, UBTF, DOCK8, COX7C, ANXA2, TNFRSF1A, AMMECR1, SUMF2, DOCK10, AKR1C3, TM4SF1, ITFG1, ATXN10, PERP, TBCA, ARF3, TRIR, DDX52, ITCH, KIF3C, SLC35F3, MTREX, LPCAT3,
FDFT1, BLVRB, CCND3, WDFY3, SRGAP1, TOGARAM1, SERGEF, COX8A, ZNHIT6, PRRC2B, CAPZB, MRPS18B, SNRPD2, ERC2, EDF1, PRPSAP2, GBE1, PRXL2A, SLMAP, FMN1, SLC12A6, TNFRSF10A, UBE2E1, UBC, SS18,
LEPROTL1, APP, PKM, NRP2, FBXW11, MAVS, TYK2, RHOT1, DYNLL1, PTEN, GNPAT, DENND1A, LRP5, DSTN, EGLN1, RHOC, MBD5, SVIL, CUX1, HNF4G, DLG1, VPS25, POC1B, GRB2, ATP6V1A,
EIF4G1, TSPAN4, MRPL13, MLXIP, PRPF8, COX5B, ATP1B1, AEN, HERC4, ENAH, APEX1, FNDC3B, EPB41L1, CHST11, TUFM, ENO1, PSME4, TNRC18, CNTN1, ATP2A2, RBM47, EIF5B, CCDC88A, PARD6B, TGFBR3,
DCTN1, CLIC1, MLLT3, S100A6, FAM234A, ALCAM, NR2F6, PFN1, GATA3, BCAS1, UCHL1, NEBL, KRT19, ABCA1, WARS1, NVL, CTSD, NEK10, LRPAP1, RBMS2, MICAL3, CD44, ATOSA, KRT18, CYB5B,
IRAK1, GDE1, ADAM9, BAX, BLTP3B, ZCCHC10, CLU, SMYD3, FOXK2, TSPAN3, HUWE1, SAFB2, THSD4, SLC35E3, ATP11A, CPNE8, G6PC3, REV3L, WSB2, ITGB5, FAM107B, HECW1, TNS3, SLK, LPIN1,
SMG5, YIF1B, ARL15, VTI1A, PPP4R3A, VAC14, GFUS, PTMS, ENSA, STXBP1, SPECC1, PAIP2, RBFOX3, DENND4A, DENND11, GLB1, SEPTIN9, CYP4F12, LARS2, KLHL5, ASTN2, TGFBR2, KIF16B, ANKRD13C, RPS27A

Down-regulated or lower (500):
ABCC2, ABCC3, ACACA, ACOD1, ACSL3, ACTR2, ADAMTS10, AFF4, AFG2A, AGAP1, AGO2, AHCYL2, AKR1B10, ALDH2, ANK3, ANKIB1, ANO6, ANP32B, ANXA4, AP2B1, APBB2, ARF4, ARHGAP11B, ARHGAP26, ARHGAP35,
ARHGEF28, ARIH1, ARMH3, ARPP19, ASAP2, ASPM, ASXL1, ASXL2, ATAD2, ATAD2B, ATAD5, ATE1, ATXN2, ATXN7, AUTS2, AVL9, AVPI1, B4GALT1, BAIAP2L1, BAZ1B, BCAR3, BDP1, BICC1, BIRC6, BPTF,
BRCA1, BRCA2, BRIP1, C5, CACNA1D, CACNA2D1, CALR, CALU, CANX, CAPNS1, CBFB, CCDC138, CCDC57, CD46, CDC27, CDC42BPB, CENPE, CENPF, CENPP, CEP95, CERS6, CERT1, CHD3, CHD7, CHD9,
CKAP5, CLDN2, CLNS1A, CNNM2, CNTNAP3B, COA1, CP, CPLX2, CPPED1, CPT1A, CREBBP, CRTC3, CSE1L, CSNK2A2, CTBP2, CTPS2, CYP24A1, CYSTM1, DCAF10, DDX56, DENND4C, DHDDS, DHTKD1, DHX34, DIAPH2,
DIAPH3, DNA2, DNAAF9, DNM1, DOCK1, DOCK4, DSG2, DTL, ECT2, EHBP1, EIF2AK2, EIF3A, EIF4B, ELF2, ELMO1, ELP4, EML4, ENOSF1, EP300, ERBB3, ERC1, ETF1, EWSR1, EXOC6, EZR,
FADS2, FANCA, FANCC, FANCI, FARS2, FBXO17, FCGBP, FCHSD2, FGFR1, FILIP1, FLNB, FLVCR1, FMNL2, FN1, FNDC3A, FOXK1, FRMD3, FTH1, FTL, GALNT10, GART, GEN1, GNPDA1, GOLGA4, GPC6,
GPCPD1, GPHN, GPRC5A, GRAMD1A, GRAMD1B, GSE1, GTF2IRD1, HACD2, HCFC1, HDAC8, HELLS, HERC1, HIBADH, HIP1, HIPK2, HNF1A, HNRNPC, HNRNPL, HNRNPU, HNRNPUL1, HP1BP3, HSP90AA1, HSP90B1, HSPA5, HSPA8,
HSPA9, HSPD1, IGF1R, IGF2BP2, IGFBP4, IMMT, INTS7, INVS, IPO7, IPO9, ITGA6, ITGAV, ITGB1, ITGB4, JARID2, JMJD1C, KANK1, KANSL3, KDM2A, KDM3B, KDM5A, KIAA1958, KIF13A, KIF13B, KIF14,
KIF18A, KIF18B, KIF20B, KIF21A, KIFC3, KLF13, KMT2A, KNTC1, KPNA4, KPNB1, KRT81, KTN1, LARGE1, LARS1, LDLRAD3, LDLRAD4, LGALS3BP, LLGL2, LMBR1, LMNB1, LPGAT1, LRIF1, LRPPRC, LRRK1, LUC7L3,
MAGI3, MAP3K14, MAP3K20, MAP3K21, MAP4, MCM4, MCM8, MED15, MEGF8, MELK, METTL16, MFHAS1, MGST1, MIS18BP1, MKI67, MMS22L, MON2, MORC4, MORF4L2, MPHOSPH9, MPRIP, MRTFA, MSH6, MTCL2, MTDH,
MTHFD1L, MTUS1, MUC5AC, MUC5B, MUSK, MYCBP2, MYDGF, MYH10, MYO18A, MYO1D, NAP1L1, NCAPG2, NCOR1, NCOR2, NDC1, NEDD4, NFE2L2, NFIA, NHSL1, NINL, NLN, NOP58, NOSTRIN, NR4A1, NRDC,
NSD2, NSMCE2, NTRK3, NUCKS1, NUFIP2, NUMB, NUP107, NUP98, NUSAP1, OSBPL10, P4HB, PAFAH1B1, PALS2, PAQR5, PARD3, PATJ, PAWR, PCDH9, PCDHB16, PCGF5, PCNX4, PCSK6, PDE10A, PDE3A, PDE4B,
PDE8A, PDIA3, PDIA4, PDIA6, PDS5A, PDS5B, PDXK, PHKB, PHLPP1, PIAS1, PIR, PKN1, PLAA, PLAUR, PLCB1, PLCB4, PLEKHA5, PLEKHA7, PLEKHH2, PLS3, PMEPA1, PMM2, POLA1, POLK, POLR1A,
PPCDC, PPP1R13B, PPP1R21, PRC1, PRDX1, PRKAA2, PRKCA, PRKDC, PRKRIP1, PRR11, PSD3, PTBP1, PTBP2, PTCD3, PTGES3, PTGR1, PTP4A1, PTP4A2, PTPN12, PTPRF, PTPRM, PUM1, PUS7, RAB7A, RABGAP1L,
RAD51B, RALY, RAP1B, RAP1GAP2, RASAL2, RBL1, RBM39, RDX, RFWD3, RGS3, RHOA, RHPN2, RNASE3, RNF121, RNF213, RNGTT, RPL23A, RPL27A, RPL28, RPL30, RPL8, RPLP0, RPS16, RPS20, RPS6KC1,
RPS7, RPS8, RPSA, RRBP1, RSRC1, SAE1, SCAMP2, SCAPER, SCN8A, SCN9A, SEC23A, SELENOI, SEMA3C, SEPTIN7, SERPINA2, SERPINE1, SETBP1, SF3B3, SH3RF2, SHANK2, SHLD1, SIK3, SIN3A, SKIL, SLC22A3,
SLC23A1, SLC25A2, SLC25A43, SLC38A1, SLC39A11, SLC49A4, SLC7A1, SLC7A5, SLF2, SMAD2, SMARCC1, SMC4, SMG6, SNAP25, SND1, SPAG9, SPATS2, SPG7, SPIDR, SQSTM1, SRBD1, SREBF2, SREK1, SRPK2, SRSF4,
SSH2, ST6GAL2, STIL, SUCLG2, SUPT16H, SYNE2, TACC2, TAF15, TBC1D8, TBL1X, TBX18, TCF12, TCF25, TCF7L2, TESC, TET3, THRAP3, THRB, THSD7A, TJP1, TM4SF20, TM9SF3, TM9SF4, TMOD3, TMPO,
TMSB10, TMSB4X, TNRC6B, TOP2A, TOPBP1, TPD52L1, TPX2, TRA2A, TRAM1, TRAP1, TRAPPC9, TRIM37, TRIM56, TRPM7, TTC17, TTC28, TTC3, TUBB, UACA, UBE2E2, UBE2G1, UBE2O, UBR1, UGGT1, UNK,
USP3, USP34, USP36, USP54, VCP, VGLL4, VIM, VPS51, VPS54, WDPCP, WDR20, WDR62, WIPF1, WWOX, XPO1, XRRA1, YWHAG, YWHAQ, YWHAZ, ZFAND3, ZNF609, ZNF644, ZNF721, ZNRF3, ZRANB3
